Set: IKBKB DELETION MOUSE GSE25211 SAMPLE 2853
Species: Mus musculus
Database: KEA3, kinase perturbations GEO library
Content: genes that change after a single kinase is perturbed (GEO study)

Genes (345):
Slfn1, Prdx5, Nod1, Pmp22, Tmem51, Rps17, Acaca, Uqcc2, Oasl2, Socs3, Psmc4, Slc11a1, Isg15, Pla2g15, Aldh2, Morf4l2, Ifi27l2a, Psmd13, Spcs1, Prdx4, Atp5mc3, Rpl34, Psmb10, H2-T23, Plac8,
Rps26, Rps4x, Cd14, Rab5c, Arg1, Anxa2, Glrx, Ccl7, Lgals3bp, Ly6a, Rps6, Nme2, Psma2, Blvrb, Ctnna1, Arl6ip1, Axl, Emp3, Atp5mj, Nras, Ssr3, H2-D1, Renbp, Mmp14, Rpl12,
Ndufa1, Psma5, Prdx1, F10, Pdia3, Usp18, Rps16, Oas1g, F13a1, Camta2, Snx2, Lgmn, C1qb, Saa3, Rpl29, Rpl35a, Bscl2, Anxa5, Lat2, S100a8, Hsp90b1, Psmb9, Plod3, Akr1a1, Psma7,
Cmtr1, Man2a1, H2-Q7, Rplp1, Rpl5, Ifi27, Vsig4, Irgm1, Ndufs6, Nupr1, Ly6e, Oas2, Plek, Bag3, Dbi, Ifi47, Eif3i, Tbca, Rpl10, Clec4e, Rpl3, Plekho2, Hmgn1, Cd53, Nmt1,
Vcp, Degs1, B2m, Slc2a6, Rps7, Irf2, App, S100a10, Emilin2, Irf7, Rab3d, Uba7, Ms4a8a, Fcgr4, Rpl39, Cst3, Pdpn, Surf4, Chil3, Hint1, Eef1g, Il4i1, Ms4a6d, Eif2ak2, Cox6b1,
Sod2, Cfb, Ndufa13, Sap30, Rnaset2b, Tubb6, Cers2, Rps20, Lgals1, Ccl9, Retnla, Eif3f, Rpl23a, Ifi30, Ptges, Ssr4, Atf4, Rps27l, Psma4, Prkacb, Pon2, Hspa8, Trim30a, Apoe, Tspo,
Eif3l, Trex1, Rps13, Rpl41, Glb1, Sec13, Ckb, Helz2, Rps24, Ly6c1, Xdh, C4b, Ifit3, Irgm2, Clec4n, H2-Eb1, Wfdc17, Igtp, Ahnak, Atp5f1b, Cd74, Rpl37a, Lyz1, Slpi, Rps14,
Sell, Arl8a, Adgre1, Sh3bgrl3, Esyt1, Atp1a1, Sdc3, Mmp13, Ifitm3, Prcp, Lyz2, Cxcl1, Rpl37, Psma3, Rpn2, Cd81, Atp5mf, Rtraf, Selp, Agrn, Rpl18, Psmb6, Gpnmb, Tubb5, Ddrgk1,
Cd274, Pid1, Ecm1, Parp14, Lpxn, Psmb3, Acaa1a, Mrps24, Trafd1, Rpl38, Ccl5, Rsad2, Snrpd2, Cox7c, Srgn, Cxcl16, Mt1, Samd9l, Pomp, Rpl27, Lrp10, Ch25h, P4hb, Hacd3, Cav1,
Rps8, Cd86, Ndufb8, Krtcap2, Mapkapk2, Jpt1, Lpl, Casp1, Rps21, Cct4, Cmtm3, Fcmr, Psme1, Hmgcs1, Dab2, Gspt1, Rpl36al, Hsp90ab1, Cd79b, Bag1, Prkcsh, C1qc, Hp, Rps2, Rps19,
Cxcl10, Cd84, Tbcb, Prr13, Uqcrh, Phf11d, Clec4a1, Thbs1, Ctsb, Rgs10, Atp1b3, Icam1, Coxfa4, Myl6, Rps10, Lrpap1, Smpdl3b, Ubl5, Snn, Fcna, Psmb4, Gm6548, Trf, Tmsb10, Rpl35,
Emp1, C3, Wdr1, Gars1, Grn, Mzb1, Serpinb2, Ostc, Ehd4, Lgals3, Stt3b, Rpl31, Cmpk2, Gbp2, Gpx1, Timp1, Ndufa2, Psmc2, Ednrb, Nckap1l, Tmem256, Ptgis, Rps15, Tmsb4x, Capg,
Dync1i2, Cct6a, Ly86, Ogfr, Man2b1, Trim8, Npc2, Erp29, Nedd8, Cma1, Acsl5, Pf4, Dpep2, Hat1, Rpl24, Rpl9, Rps3, Npm1, Psap, Acly, Tdrd7, Ctsh, Arhgef3, Cxcl13, Hba-a1,
Chchd1, Lrg1, Rpl36a, Shisa5, Sumo2, Slc25a5, Xbp1, Rps12, Ctsc, Rpl28, Nme1, Samhd1, Sec11a, Oasl1, Serpinb6a, Apobec1, Niban2, H2-Ab1, H2-Aa, Icam2
